Organism: Homo sapiens
Source: CM4AI KOLF21J CRISPRi Gene Perturbation Atlas, Harmonizome

Up-regulated genes (331):
DRD3, COPS4, NLRP2, PCDH8, TTBK2, KIAA1755, NMT2, MAP1LC3C, PRAM1, VCX, ZNF835, NCOR1, SRL, FAM177B, DIABLO, RRM2B, SSTR5, PABPC1L2A, GSDMA, MRC1, ADRB1, NEIL3, MS4A13, ALDOB, OR9H1,
RASGRP3, B3GALT2, KCND1, SLCO2B1, S100A12, NXPE3, TUBA1C, RIN2, AKAP17A, NYAP1, NAT2, C10orf120, SPMIP3, MUC22, LOC124904542, DNAH8, TMEM40, CASR, LRRC10B, MYMK, ASB4, SPEF1, CD38, SNRNP35, TEX11,
CLEC19A, TGFBR2, RSPH10B2, CCK, PEX5L, KPNA7, MYOM1, MGAT4C, EIF5A, CEMP1, PEAK3, GFI1B, KYNU, TMEM272, ACOT1, GALNT17, C19orf85, KCNJ9, TMED1, ZNF724, CLIC2, RCAN2, TNR, PLAU, KCNJ4,
MFAP4, PRIMPOL, PRSS36, ARHGAP15, TNFRSF18, DGCR6, FUT2, ASPDH, PDGFB, SPMAP1, NRGN, HBA1, SCRT2, CSF1R, PCDHB9, C9orf50, ZAR1L, CHRNB3, SLC44A2, CRYBB2, VCX3A, LIG3, MSANTD7, CABLES2, MYL3,
PTBP2, KMO, ITGB1BP2, HSH2D, TMEM278, SPX, P2RX1, BHLHA9, TRPV3, TRAF3IP3, YTHDF1, AMN, NAT1, FGD2, P2RY2, BAAT, ABRA, TRPV6, ARL5C, ACR, FOXA1, MUC1, PCDHGA11, GLIPR1, OCSTAMP,
ITGA11, CRYGA, JHY, PAX6, RTN4RL1, KRT17, GHRHR, PCDHA1, NCKAP5L, LGALS4, HCN2, RNASE6, AQP3, PATE4, TBP, SIPA1L2, FRG2, MYL7, C16orf54, TAF7L, CTF1, DPPA3, INVS, TXNL4B, RBP4,
VDR, PROSER1, RERE, BLVRB, MEIKIN, TP53INP2, PRH2, MORN5, SLCO1C1, GBP6, COMTD1, NPPC, OXER1, PNMA8B, TMEM212, ATP2B3, COX10, GPT, CDRT15L2, NYAP2, DSEL, MDH2, PGR, CDHR5, PHB2,
MTIF2, KANSL3, OR1L8, VDAC1, MARCOL, TUBB1, FABP9, YPEL4, KLHL29, MYH6, RNF222, GJB5, VWF, OR1F1, GPRC5A, VCPKMT, MYO16, TMTC2, HMX3, BTNL9, SUPT5H, GRHL1, MMP28, LOC112694756, FPR3,
RTL5, P2RX3, PRDM7, GJA5, CYP27B1, SCN1B, KLHL35, TMEM139, GPR4, NSG2, RSPH6A, CPLX1, UNC119, DGAT2L6, NAB2, PLXNB3, FCER1G, ZNF70, ZACN, RHOXF2, RHOT2, ADORA1, NR4A3, CARNS1, FGF20,
EBAG9, GNRH1, ABI3, GRAPL, GDAP1, SYDE2, EPCIP, CARMIL3, CDK20, GOLGA8Q, RMC1, RBMXL2, CYP3A43, DZIP1, CCNB3, GRIK1, IGSF23, BRSK1, NRG2, PHOSPHO1, OR6B1, CAVIN3, ABO, IZUMO3, PRPF6,
DNAJC10, BSND, SAPCD1, PANO1, CDKL4, AIF1L, ABI3BP, HAUS2, STX5, PGAM4, SRD5A2, STOML3, LRRK2, NPIPA6, NHLRC1, SEPTIN3, C6orf52, ABI1, LDLRAD2, UBE2V2, BET1, MAB21L3, CMTM5, ANXA1, OR14J1,
PEAR1, KEAP1, ADAM7, NRIP3, GPR132, FAM229A, TULP3, TREML1, FAM174A, RLN1, CELA2A, C10orf90, IMPG1, ARHGEF5, PEX11B, GPR176, C9orf57, RAB1A, CEBPZOS, NBPF20, MYO1G, EFL1, GPHA2, SLC16A11, RGS22,
DST, ADH4, SPON2, CCDC187, CSDC2, ZCCHC2, CYS1, RANBP3L, DRD2, KRABD3, LSM4, ACO2, SERPIND1, C1QTNF1, MEIG1, DLX3, UBXN7, ENTHD1, RPA4, ALLC, PCDHGB3, ZNF438, PTPMT1, FUT5, AMOT,
GAL3ST3, SCT, OLFML1, XCL1, B3GNT9, TSPAN7

Silenced gene: IQGAP3
